# Gefitinib_A-172

Organism: Homo sapiens
Source: Harmonizome dataset Tahoe Therapeutics Tahoe 100M Perturbation Atlas
Set type: drug perturbation
Association: gene-drug perturbation associations by differential expression of gene following drug perturbation
Measurement: gene expression by RNA-seq

Gefitinib perturbation in A-172 cell line (Tahoe Therapeutics)

Increased expression (100):
ABCA1 KCNMA1 SERPINE1 TRIO FBN1 FNDC3B SQSTM1 OGA TNIP1 UAP1 UBC SOD2 OPTN P4HA1 TNFRSF10B CLU MYH9 ZFP36L1 DST GOLGA4 SPARC LOXL2 NFE2L1 HIVEP2 HELZ
NAV2 AKAP12 KLF7 ADM CYLD NDRG1 AKT3 LDHA SPTBN1 CD109 IQGAP1 ESYT2 DPYSL3 FLNB DSCAM SERPINE2 MXI1 HILPDA GLS2 VEGFA SPAG9 SETD5 FMNL2 EEF2 WDFY1
MMP12 MDM2 HSP90AB1 XPO1 KMT2C SBF2 ATP13A3 FAM107B ZMIZ1 MTR SH3BP5 TNFAIP2 NR3C1 ITGB1 MLLT10 MIMS1 NFIX ADAM9 PRRC2C ADAM17 C1D NAMPT SUCO EGLN1 RICTOR
MSN YWHAQ RNMT KDM3A KMT2E AUTS2 RTN4 HUWE1 SOX9 CRIM1 YWHAG TRA2A KDM6A PPP1R15A IFIT2 ARRDC3 IGFN1 DDIT4 RAB1A TSC22D2 NT5C2 KLF6 PICALM SDK1 YEATS2

Decreased expression (100):
VIM TMSB10 HSPA5 PODXL ADAMTS6 DCBLD2 S100A10 CDH13 SUCNR1 IGFBP3 AHNAK S100A6 PLAT NAV1 GAPDH SLC39A11 CACNA2D3 KCNQ5 FN1 MT2A CSTB EFNA5 MAP1B FRMD4A LOX
PRSS23 TPM4 TPT1 SLC38A1 TMSB4X LRRC17 HLA-B DIRAS3 CAVIN1 RPS24 ASPH LOC112694756 TUBB4B ABI3BP SAMD9 ARPC2 S100A4 CD59 SIPA1L3 ITGA2 LMNA ERRFI1 HSP90AA1 SORBS2 HS3ST3A1
DGKG HLA-C FLT1 ISG15 MX2 IFI6 ITGA3 DKK3 RPS6KA2 NT5E EGFR RIGI RPL35A KRT81 AHNAK2 GNB1 HSP90B1 RPLP1 HIVEP3 TFPI GLIS3 RPL23 IFITM3 HSPB1 IL1RAPL1
SPDL1 S100A11 CAPN2 CEP170 ARPC5 OSMR SMC4 TBCA RPL37A LGALS1 RPL34 PITPNC1 PBX3 KPNB1 TMEM158 CEP112 DKK1 ZNF217 RPS15 HOXD10 COL5A1 CCND1 CUX1 CYTH3 RPL28
